Gene set: BRD-K79072801
Species: Homo sapiens
Database: Harmonizome dataset LINCS L1000 CMAP Chemical Perturbation Consensus Signatures
Set type: small molecule perturbation
Association: gene-small molecule associations by differential expression of gene following small molecule perturbation
Measurement: gene expression by L1000 assay

Increased expression (200):
SERINC1, SF3B1, DNAJA1, IKZF5, SERPINA3, CUL3, PPP2CA, MTREX, USPL1, CDK7, CREG1, BCLAF1, CD164, F3, ELL2, TOR1AIP1, UBE2D3, CDKN1A, HSP90AA1, HSPA9, LHFPL2, PIGA, PJA2, ZFAND5, PTGES3,
IQGAP1, NFYA, ARL8B, ELOVL4, CNGA3, CD5L, SLC1A1, AHCTF1, ELOA, HADHB, EPHA5, SREK1, EZR, RSRC2, MORF4L2, HDAC5, DDX3X, TAF9, BCAS2, GLUD2, ATF6, SPAG9, UFC1, HIPK1, RBM39,
ZNF10, SERP1, COPA, MATR3, CAMTA1, CNGB1, PDIA6, WAC, FAR2, ATP10D, RANBP2, SLC25A3, ELF1, ARMCX1, NEU1, ANKRD12, MAOB, PLA2G4C, GSPT1, HSP90B1, YME1L1, ST3GAL6, CD27, HNRNPC, NIPBL,
SULT2A1, CHORDC1, SORBS2, RCAN1, YBX1, SERPINA7, HMGCR, FHL1, LGMN, DCHS1, TOPORS, ZNF394, TMEM59, SLC28A3, MREG, TRIB1, A2M, RAP2C, HSD17B6, STRAP, MTHFD2L, EPRS1, SORT1, GAP43, SOX10,
CETP, TCP1, KPNA4, SDCBP, YTHDC1, TAF7, DNAJB6, SPRING1, LRRC59, MCCC2, CHD1, NTRK1, IDI2-AS1, OGA, RNF10, CCDC28A, SHTN1, ANKHD1, MAP1LC3B, CANX, SERPINI1, HLA-B, EIF2B1, PPP6C, RFC1,
SEC31A, CLIC4, NRIP3, HSD17B4, TAF7L, CPB2, TBC1D1, ISG20L2, RNF38, SRP14, ATP5F1B, HBP1, FAM163A, GFRA2, ISCA1, FERMT2, CORO1C, NAA35, ZNF529, IL6ST, ATP1A1, CD2AP, HSPA5, LRRC2, SMPDL3A,
RPGR, GTF3C4, FMO5, BZW2, DNAJB9, SLC22A4, FAM234B, EIF4A3, PEG3, DNAJB2, LINC01963, GLI3, EIF2AK3, TUBA1B, AZIN1, AGO3, CEBPG, ZNF473, WRN, MACO1, SRPK3, UBR2, ASNS, EPHX2, YWHAZ,
LOC730101, NFASC, BTG1, TSPAN7, LTB, RNF103, ARF1, HSPB1, ISCU, RAPGEF4, ABTB2, MED6, PPP3R1, GDI2, DCP2, BEX1, GFPT1, ZNF207, EIF4H, CNBP, LCP1, ZBTB10, CDO1, PHF11, TBCB

Decreased expression (271):
LBR, GSS, XYLT2, NLRX1, OBP2A, STAMBP, UNKL, GPR171, PHF20, UTP14A, UBOX5, POLL, TEX264, DDRGK1, TAOK1, ZNF767P, TMEM161A, NDE1, BABAM1, BCL2L1, TEDC2, MPI, TMEM223, TMEM62, FBXW4P1,
TFAP4, NUCKS1, GPR157, EPN2, TM4SF20, XPA, CEACAM3, CDC14B, S1PR4, RBMX2, RASSF7, TRIM68, PLCB2, UBA7, ZNF500, TRAM2, CLBA1, SLC34A2, P2RY6, NUP43, MEAK7, PEX10, COMMD4, AIPL1, FBXW12,
LSM5, FASTK, CYBC1, TMPRSS6, GEMIN6, ELOVL1, HEMK1, CSTPP1, PTCD1, HCFC1R1, SHARPIN, CEP164, LY6E, GTPBP3, NTHL1, PAOX, PTGS2, THOC5, TIMM17B, DMBT1, TSSC4, PGAP2, DPAGT1, GPX2, ABHD11,
CXCR1, PDLIM2, RLN2, ESF1, THG1L, PTDSS2, ANKRD40, SMAD6, HOXA10, ERGIC3, NUP107, LAMA5, BOLA1, ZNF652, DIP2A, SNUPN, TRAPPC9, MYO19, PAX2, RBPJL, KIR2DL4, PDX1, NELFB, SLC12A7, NKIRAS2,
MRPL52, GALT, FMNL1, ITGAX, SLC16A5, LARS2, GRM4, SEMA4C, APRT, SLC25A12, CTDSP1, SCGB1A1, NCAPD3, CCDC51, IFT38, LDB1, GAS2L1, PDIA2, NUDT18, MRM2, DPH2, OXLD1, PHLDA3, CDK5RAP1, PPIE,
MYG1, BICC1, TIMM9, NCKIPSD, POMT2, PLEKHG3, MCTP2, NR2F6, LYRM9, MICAL2, LPAR1, LGSN, ZNF783, ULK2, CPOX, OR2F1, RRM1, P3H1, RAB11FIP5, ZNF839, VPS4A, ISLR, SPN, ELF3, SLCO1A2,
CRIM1, TBX6, PRR11, HAUS2, TUBGCP3, HOXC5, EPN3, MGRN1, PHLDB1, ZNF562, VDAC3, CDH22, RNF170, ZNF148, GJA4, WDR73, VPS9D1, C11orf21, INO80D, RCC1L, PODNL1, AP5S1, PLA2G6, AKAP10, TP53I3,
MTMR1, NBR2, INSL4, NFYC, TUT1, IL13, SZT2, ZNF721, MME, TMC6, KIR2DL1, TRAPPC3, C6orf47, EVA1B, DYNLRB1, MID1, CTBP1, TNFRSF1A, GALNT11, HOXD9, SCAND1, ZNF696, MCM7, AASDHPPT, WSB1,
ZNF785, NUDCD3, LRRC61, NFRKB, NR2F2, PICK1, HOXB1, CACNA1G, PDXK, PON2, MGAT3, MZT2A, VSX1, TMEM63A, CTDP1, PYROXD1, TSKU, LSM4, NECAB3, ZFP64, DDB2, MTHFSD, TTC12, ZNF358, DAPP1,
ANO2, ANP32B, CXCR3, RPS17, DKK1, GSDMD, CASP4, STRA6, NOP14, TAPBPL, RPH3AL, HMBS, ASMTL-AS1, PEX14, NOTCH2NLA, TMEM80, PLEKHF1, P3H4, IL9R, GPSM2, ZSWIM1, CASP8, REV1, NBL1, RAD52,
CCDC57, MSLN, ZC3H4, ZNF771, ZNF623, PMS1, CFAP69, FANCE, IGF2BP3, POLD2, GINS1, LDHB, RANBP3, DNAJA3, NKAPD1, NTS, ZMYM1, DDX42, NDUFB2-AS1, DNAJC17, PMS2P5
